# CPC006 COV644 6H-BRD-K04853698-10.0

Organism: Homo sapiens
Source: Enrichr library LINCS L1000 Chem Pert
Set type: genes differentially expressed after treatment with a drug or compound
Resource: https://clue.io/

Up-regulated or higher (115):
- ARL8B (ARF like GTPase 8B)
- BAHCC1 (BAH domain and coiled-coil containing 1)
- ATP5F1D (ATP synthase F1 subunit delta)
- KRT12 (keratin 12)
- BCL2L14 (BCL2 like 14)
- TAF1D (TATA-box binding protein associated factor, RNA polymerase I subunit D)
- ZNF787 (zinc finger protein 787)
- ZNRF4 (zinc and ring finger 4)
- SH3BP5 (SH3 domain binding protein 5)
- ERG (ETS transcription factor ERG)
- CDC40 (cell division cycle 40)
- ITM2B (integral membrane protein 2B)
- TCP10L3 (t-complex 10 like 3 (pseudogene))
- LIMK1 (LIM domain kinase 1)
- GLP2R (glucagon like peptide 2 receptor)
- ABI2 (abl interactor 2)
- ARID1A (AT-rich interaction domain 1A)
- OSGIN1 (oxidative stress induced growth inhibitor 1)
- KRIT1 (KRIT1 ankyrin repeat containing)
- BMP7 (bone morphogenetic protein 7)
- ZNHIT3 (zinc finger HIT-type containing 3)
- CCL5 (C-C motif chemokine ligand 5)
- SNX6 (sorting nexin 6)
- CD44 (CD44 molecule (IN blood group))
- CCR9 (C-C motif chemokine receptor 9)
- ARHGAP33 (Rho GTPase activating protein 33)
- PODNL1 (podocan like 1)
- IL13RA1 (interleukin 13 receptor subunit alpha 1)
- PHKB (phosphorylase kinase regulatory subunit beta)
- ZNHIT2 (zinc finger HIT-type containing 2)
- ECPAS (Ecm29 proteasome adaptor and scaffold)
- ARHGAP35 (Rho GTPase activating protein 35)
- ADAMTS7 (ADAM metallopeptidase with thrombospondin type 1 motif 7)
- APOE (apolipoprotein E)
- GTF2H3 (general transcription factor IIH subunit 3)
- ASL (argininosuccinate lyase)
- CCDC59 (coiled-coil domain containing 59)
- EPOR (erythropoietin receptor)
- GFAP (glial fibrillary acidic protein)
- UTP14A (UTP14A small subunit processome component)
- HEMK1 (HemK methyltransferase 1, mitochondrial release factors N(5)-glutamine)
- ABCD3 (ATP binding cassette subfamily D member 3)
- ZRSR2 (zinc finger CCCH-type, RNA binding motif and serine/arginine rich 2)
- EN1 (engrailed homeobox 1)
- ZNHIT6 (zinc finger HIT-type containing 6)
- TNK2 (tyrosine kinase non receptor 2)
- RNGTT (RNA guanylyltransferase and 5'-phosphatase)
- C11orf71 (chromosome 11 open reading frame 71)
- ATP6V0A1 (ATPase H+ transporting V0 subunit a1)
- XPNPEP2 (X-prolyl aminopeptidase 2)
- KLK8 (kallikrein related peptidase 8)
- ATP11A (ATPase phospholipid transporting 11A)
- ITGA10 (integrin subunit alpha 10)
- ZNF93 (zinc finger protein 93)
- ABCB6 (ATP binding cassette subfamily B member 6 (LAN blood group))
- NABP1 (nucleic acid binding protein 1)
- CARMIL1 (capping protein regulator and myosin 1 linker 1)
- GPR22 (G protein-coupled receptor 22)
- POLR1HASP (POLR1H antisense, pseudogene)
- PLSCR2 (phospholipid scramblase 2)
- NRF1 (nuclear respiratory factor 1)
- ULK2 (unc-51 like autophagy activating kinase 2)
- HUNK (hormonally up-regulated Neu-associated kinase)
- TP53BP1 (tumor protein p53 binding protein 1)
- CD80 (CD80 molecule)
- SMYD3 (SET and MYND domain containing 3)
- ZNF783 (zinc finger protein 783)
- BLM (BLM RecQ like helicase)
- FZD3 (frizzled class receptor 3)
- VPS26C (VPS26 endosomal protein sorting factor C)
- ZNF84 (zinc finger protein 84)
- DPM2 (dolichyl-phosphate mannosyltransferase subunit 2, regulatory)
- ADCY2 (adenylate cyclase 2)
- JUN (Jun proto-oncogene, AP-1 transcription factor subunit)
- PRKAG2 (protein kinase AMP-activated non-catalytic subunit gamma 2)
- HDC (histidine decarboxylase)
- GATA3 (GATA binding protein 3)
- ZSCAN12 (zinc finger and SCAN domain containing 12)
- ZYX (zyxin)
- ZNF839 (zinc finger protein 839)
- KLK13 (kallikrein related peptidase 13)
- LAP3 (leucine aminopeptidase 3)
- PRCP (prolylcarboxypeptidase)
- AURKA (aurora kinase A)
- HAVCR1 (hepatitis A virus cellular receptor 1)
- BCLAF1 (BCL2 associated transcription factor 1)
- GABBR2 (gamma-aminobutyric acid type B receptor subunit 2)
- NRL (neural retina leucine zipper)
- ZP2 (zona pellucida glycoprotein 2)
- ATP1A1 (ATPase Na+/K+ transporting subunit alpha 1)
- ZNHIT1 (zinc finger HIT-type containing 1)
- BCR (BCR activator of RhoGEF and GTPase)
- DNTTIP2 (deoxynucleotidyltransferase terminal interacting protein 2)
- SLC29A1 (solute carrier family 29 member 1 (Augustine blood group))
- GPATCH1 (G-patch domain containing 1)
- NEU2 (neuraminidase 2)
- ARHGAP19 (Rho GTPase activating protein 19)
- BIRC2 (baculoviral IAP repeat containing 2)
- ARHGAP22 (Rho GTPase activating protein 22)
- ZPBP (zona pellucida binding protein)
- PTPRJ (protein tyrosine phosphatase receptor type J)
- CLOCK (clock circadian regulator)
- ARMC1 (armadillo repeat containing 1)
- DTNA (dystrobrevin alpha)
- AXL (AXL receptor tyrosine kinase)
- ITGB3 (integrin subunit beta 3)
- IGF2R (insulin like growth factor 2 receptor)
- HNF4G (hepatocyte nuclear factor 4 gamma)
- RAB11FIP2 (RAB11 family interacting protein 2)
- PDE4DIP (phosphodiesterase 4D interacting protein)
- CPNE3 (copine 3)
- ZNF79 (zinc finger protein 79)
- CEP72 (centrosomal protein 72)
- KIR3DL1 (killer cell immunoglobulin like receptor, three Ig domains and long cytoplasmic tail 1)
- HNRNPA3 (heterogeneous nuclear ribonucleoprotein A3)

Down-regulated or lower (63):
- ANKRD12 (ankyrin repeat domain 12)
- GTPBP4 (GTP binding protein 4)
- AKR1C1 (aldo-keto reductase family 1 member C1)
- LAMP5 (lysosome associated membrane protein 5)
- KDSR (3-ketodihydrosphingosine reductase)
- CALM1 (calmodulin 1)
- AP3S2 (adaptor related protein complex 3 subunit sigma 2)
- FH (fumarate hydratase)
- CASP7 (caspase 7)
- ADCY9 (adenylate cyclase 9)
- STK10 (serine/threonine kinase 10)
- ILK (integrin linked kinase)
- CDK10 (cyclin dependent kinase 10)
- ART3 (ADP-ribosyltransferase 3 (inactive))
- CRYBB1 (crystallin beta B1)
- IFT122 (intraflagellar transport 122)
- CASP1 (caspase 1)
- PNKP (polynucleotide kinase 3'-phosphatase)
- SNHG20 (small nucleolar RNA host gene 20)
- CPNE6 (copine 6)
- STXBP2 (syntaxin binding protein 2)
- ADK (adenosine kinase)
- CD81 (CD81 molecule)
- H3C11 (H3 clustered histone 11)
- CEP97 (centrosomal protein 97)
- EPRS1 (glutamyl-prolyl-tRNA synthetase 1)
- AICDA (activation induced cytidine deaminase)
- CTTN (cortactin)
- ECEL1 (endothelin converting enzyme like 1)
- SCRN1 (secernin 1)
- ASGR2 (asialoglycoprotein receptor 2)
- CDHR1 (cadherin related family member 1)
- APOC4 (apolipoprotein C4)
- CACNB1 (calcium voltage-gated channel auxiliary subunit beta 1)
- ACOT7 (acyl-CoA thioesterase 7)
- CRYZ (crystallin zeta)
- CD84 (CD84 molecule)
- CASKIN2 (CASK interacting protein 2)
- ALMS1 (ALMS1 centrosome and basal body associated protein)
- TRPV6 (transient receptor potential cation channel subfamily V member 6)
- SYNRG (synergin gamma)
- CD164 (CD164 molecule)
- CDKL3 (cyclin dependent kinase like 3)
- BRCA2 (BRCA2 DNA repair associated)
- TMEM158 (transmembrane protein 158)
- AGGF1 (angiogenic factor with G-patch and FHA domains 1)
- MAIP1 (matrix AAA peptidase interacting protein 1)
- DAXX (death domain associated protein)
- MRPS2 (mitochondrial ribosomal protein S2)
- LPAR2 (lysophosphatidic acid receptor 2)
- HFE (homeostatic iron regulator)
- PUM2 (pumilio RNA binding family member 2)
- CFAP410 (cilia and flagella associated protein 410)
- RNH1 (ribonuclease/angiogenin inhibitor 1)
- IARS2 (isoleucyl-tRNA synthetase 2, mitochondrial)
- CALHM2 (calcium homeostasis modulator family member 2)
- C2 (complement C2)
- EP300 (EP300 lysine acetyltransferase)
- CAPNS1 (calpain small subunit 1)
- CLN3 (CLN3 lysosomal/endosomal transmembrane protein, battenin)
- CRBN (cereblon)
- ERBB2 (erb-b2 receptor tyrosine kinase 2)
- CRB1 (crumbs cell polarity complex component 1)
